Organism: Homo sapiens
Source: Enrichr library RNAseq Automatic GEO Signatures Human
Set type: genes differentially expressed between conditions of a GEO RNA-seq study

Up-regulated or higher (250):
ABCA5, ABCB1, AC008522.1, ACAP2, ACSL4, AGL, AKAP11, AKAP12, AKAP9, ALPI, ANGPT1, ANKRD20A4P, ANKRD28, ANLN, APC, ARHGAP11A, ARHGAP5, ARID4A, ARID4B, ATAD2, ATM, ATOSA, ATP13A3, ATP2B1, ATRX,
BAZ1A, BCLAF1, BIRC3, BLOC1S6, BLTP3B, BOD1L1, BPTF, C1GALT1, CALD1, CCAR1, CCDC14, CCDC15, CCDC18, CCDC186, CCDC82, CCDC88A, CD2AP, CDC42BPA, CENPF, CEP120, CEP128, CEP350, CEP97, CFAP97, CHD1,
CHML, CHST9, CHUK, CIP2A, CKAP2, CRYBG3, CSNK1G3, CSPP1, CTD-2104P17.1, CUL4B, CYP2B6, CYP2C19, CYP2C8, CYP2C9, CYP3A4, CYP3A5, DDX21, DDX60, DICER1, DIS3, DMXL2, DOP1A, DPY19L4, ECT2, EDEM3,
EEA1, EIF3A, ERCC6L, FAM135A, FAM3C2P, FLRT3, FRYL, FSTL5, GCC2, GEN1, GNL3LP1, GOLGA4, GOLGB1, GOLIM4, GPR75, HAUS3, HAUS6, HECTD1, HMMR, HOOK1, HYCC1, IFT80, INO80D, IQGAP2, ITGAV,
ITGB1P1, ITPR2, JRKL, KCNT2, KDM7A, KIF14, KIF15, KIF18A, KIF20B, KIF21A, KIF5B, KITLG, KLHL28, KNL1, LACC1, LIG4, LPP, LRRC19, LRRK2, LTN1, LYSMD3, MCM8, METTL14, MIB1, MIS18BP1,
MOB1B, MORC3, MTND4P20, NAA16, NBPF19, NEK1, NEK7, NEMF, NFAT5, NIN, NIPBL, NOC3L, NUDT12, OSBPL8, OTUD4, OXR1, PCDHAC1, PCLO, PCM1, PDE3B, PGM2L1, PHF20L1, PHIP, PHLDB2, PIK3R1,
PIKFYVE, PJA2, PNISR, POLI, PPIP5K2, PPP1R12A, PRPF40A, PTPN11, PUS7L, QSER1, RAB11FIP2, RAD50, RAI14, RALGPS2, RANBP2, RANBP6, RASA1, RASSF8, RB1CC1, RBAK, RBM25, REST, RIF1, RNF17, ROCK1,
ROCK2, RP11-188C12.2, RP11-250H24.2, RP11-32B5.1, RP11-407N17.3, RP11-611O2.3, RP11-632K20.7, RP3-403A15.5, SACS, SCAF11, SDAD1, SECISBP2L, SEMA3C, SEMA3E, SENP6, SGO2, SHOC2, SHPRH, SLC39A10, SLK, SLTM, SMARCAD1, SMC2, SMC3, SMC4,
SMC6, SMCHD1, SMN2, SOCS4, SOS1, SREK1, STAG2, STARD4, STK38L, SUZ12, SYNE2, TASOR, TCERG1, TET2, THAP5, THUMPD1, TIGD4, TMEM161B, TMF1, TMTC3, TOP2A, TOP2B, TPR, UBXN4, UGT1A1,
UPF2, USO1, USP34, UTP14C, UTRN, VPS13A, WSB1, YES1, YTHDC2, ZBTB1, ZBTB10, ZBTB20, ZBTB41, ZC3H11A, ZC3H13, ZMAT1, ZMYM1, ZNF146, ZNF441, ZNF507, ZNF680, ZNF770, ZNF804A, ZNF852, ZZZ3

Down-regulated or lower (250):
AMH, C19orf48P, ABHD14A, EEF1A2, IL1R2, ACADS, TIMM44, HMGCS2, CD63, RP13-672B3.2, POLR2E, ELOF1, MYG1, AC079250.1, RNPEPL1, CDC20, VTN, IFITM3, CARS2, RPL18A, AP4M1, NT5C3B, SH3BGRL3, FAM20C, PNPLA2,
KXD1, YIF1B, P4HB, GPRC5C, ETV2, MARCHF9, APOC3, UBL4A, GPS1, CDT1, RP11-793H13.10, CYC1, IZUMO4, FIBP, CLMB, SNAPC2, SYDE1, CCND2, TECR, SCO2, PCBP4, RFNG, HINT1, STX5, GPI,
RP11-234B24.6, CX3CL1, PHOSPHO1, PPOX, SLC22A7, COX6A2, PRKCZ, SNX17, C1QBP, MXRA7, SLC49A3, MANBAL, REEP6, LIMS2, S100A11, DNAJC4, SNTA1, AC007325.2, DALRD3, PCOLCE, ACTR1B, CH17-5A7.1, TTR, XRRA1, RABEP2,
ETNK2, INTS11, ASGR1, PHKG2, CNIH2, AC004231.7, BAK1, SMARCD3, LCAT, CD151, COXFA4, TEX264, GAPDH, AGTRAP, SPANXA1, ACBD4, FABP1, NAPA, NECAB3, TMEM115, POLR2J, ALDOA, KRT18, STARD10, SUCLG1,
C8G, F12, SLC26A6, FBXW5, SLC67A1, IHH, LMF2, FAM234A, TSPAN4, SLC2A8, PPDPF, PEF1, HEPN1, FUZ, OASL, ERI3, TMT1B, CRYAB, ASS1, ALPP, VIM, S100A9, GPAA1, ESRRA, FAM27B,
HSD3B1, KRT6A, TGIF2-RAB5IF, TRIM47, JMJD8, HSF1, PRMT1, MVB12A, DEXI, RP11-2C24.9, NME4, ECM1, PTENP1, PTGES2, NUTF2, BANF1, VPS51, C1orf56, MUC1, AGXT, SLC44A3-AS1, PRADC1, SARS2, AKR7A3, XAB2,
EIF6, C1orf53, CLDN9, CLN6, TMEM253, BTBD6, RHOG, PRDX4, CHMP1A, ECHDC3, NPRL3, RETREG3, TOMM40, EHD1, ICAM3, EFNA4, SHE, ZNF408, ARRDC2, THEM6, RP1L1, RNF167, SYNGR1, SAMM50, VCX,
DNASE1L2, LGALS3BP, PSMC1P5, DGAT1, MAP2K2, TMEM38A, GPR143, CD81, GRN, IFITM2, MRPS2, LAMTOR1, FHIT, FBXL6, INPP5K, PRRG2, BRK1, CLEC3B, SPANXA2, TUBBP1, CYP2E1, PTH1R, FKBP11, BOK, RNH1,
TMEM120A, HLA-G, SLC10A3, PLA2G15, ST6GALNAC6, TRNP1, PXMP2, CLN3, ACTG1, PSPN, KHK, MTRNR2L2, TAFAZZIN, MRPS11, FAM86B2, TNFRSF12A, TUBB2A, MMP28, PPP1CA, SRM, CSTB, BRI3, KRT8P8, SERPINA4, CDA,
RP11-452N17.1, REEP4, EBF4, ANG, GNB2, PRPF6, BCKDK, TMEM9, PGLYRP2, MRPL40, TMEM37, MRPL18, NOL3, RBCK1, ASPRV1, MVP, PKIG, ALDOB, RPL29, HHLA1, TIMM22, UNC93B1, TBL2, SLC22A17, RDH16

Set: Pbde-Exposed Unveils Pcg Intermediary GSE143260 2
Study: GSE143260
